# BRD-K06569345_HG-5-88-01_MCF10A_3_h_0.04_um

Organism: Homo sapiens
Source: Harmonizome dataset LINCS L1000 CMAP Signatures of Differentially Expressed Genes for Small Molecules
Set type: small molecule perturbation
Association: gene-small molecule associations by differential expression of gene following small molecule perturbation
Measurement: gene expression by L1000 assay

Increased expression (100):
LGALS2, SLPI, TXNIP, UCKL1, PLXNB2, DEFB1, KRT19, EPAS1, TGM2, PPDPF, KRT15, XIST, NFIL3, SFRP1, CDKN1C, S100A10, PRAME, MAF, CD74, GNA11, ANXA1, AZGP1, NACC2, PRSS21, CLU,
CITED2, VCAN, SLC11A2, LGALS3, RARRES1, HLA-DQA1, TRIM29, EHD2, RBPMS, OPN3, GALNT14, SLC6A8, KRT7, CTTN, HLA-DPB1, GSTA1, TFPI2, S100A4, GPRC5B, PIK3R1, KRT23, POU2AF1, TSC22D1, DBI, CXCL12,
PAN2, SCGB2A2, KRT18, EFEMP1, NT5DC2, HLA-DQB1, SLC39A6, LTF, HBE1, GLDC, TMT1A, ST6GAL1, PEG10, ARNT2, 1060P11.3, IGL, MFGE8, PROM1, ANXA2, JUP, KCNK3, NPDC1, OBSL1, GPATCH8, TMX4,
MET, CD81, ARHGAP29, C3, TBC1D9B, ANPEP, HLA-DRA, ARL4A, STK39, FGFR2, ABCC3, MAFB, CFD, PPL, BASP1, CD24, NDRG1, S100A9, PPP1R3C, CST3, CSTA, SLC6A14, GLRX, CP, TCL1A

Decreased expression (85):
ADH5, ADORA2B, ALCAM, ATP2B1, ATP8A1, BAD, BCL2A1, BEX3, CASP7, CCN2, CD69, CDH11, CDK5R1, CELF2, CLCA1, CLEC2B, CTSK, CXCL11, CXCL14, CXCL8, DACH1, DAPK1, DDX3Y, EGR3, EIF1AY,
F2RL1, FCGBP, FERMT1, GALNT6, GAS2, GFOD1, GOLGA8H, GUCY1B1, HOMER1, HOPX, IFI16, IFI27, IFI44, IFIT1, IL13RA2, ISG15, KDM5D, LAMP5, LGR5, LHX2, MCAM, MFAP2, MLC1, MLLT3, MOXD1,
MX1, MYB, NEBL, NTRK2, ODAM, PCM1, PRR7, PSPH, PTPRN2, RBP1, RETREG1, RGS1, RGS10, RGS4, RNASE1, RPS4Y1, RSAD2, SAMSN1, SFTPA2, SLC39A8, SLC7A11, SPON1, SPP1, SST, STAT3,
STEAP1, STK10, TACC1, TCIM, TESC, TFF3, THBS1, TSPAN8, UFM1, WSB1
